Vitamin K4_HepG2/C3A
Homo sapiens, Harmonizome dataset Tahoe Therapeutics Tahoe 100M Perturbation Atlas

Vitamin K4 perturbation in HepG2/C3A cell line (Tahoe Therapeutics)

Set type: drug perturbation
Association: gene-drug perturbation associations by differential expression of gene following drug perturbation
Measurement: gene expression by RNA-seq

Increased expression (100):
SOS1, GPAM, RBM39, RBM25, DLC1, NRIP1, MT2A, NKD1, MDM2, MAP4K4, SLC23A1, TOP1, BCL2L1, VCL, EIF3A, ARHGAP9, ENAH, ITGB5, RPL4, ITGB1, ANKRD11, TM9SF3, UBASH3B, TRIO, ITGAV,
CAMTA1, ITCH, PTPN12, EPS8, BIRC6, WDR43, GOLGA4, CUL3, KIF5B, HSP90AB1, CPEB4, CCNL1, VPS54, SMURF1, TRIM26, SMURF2, LRRC1, VMP1, PSME4, MRTFA, ABTB3, LMCD1, PCBP2, MED13L, RALGAPA2,
JMJD1C, SRRM1, NPM1, B4GALT5, PRAG1, KLHL5, LIMS1, MAPK8, PNN, ARHGEF18, RPS6, AFDN, ZFAND3, PHKB, TXNRD1, BTAF1, PAWR, SEPTIN9, SDC4, PUM2, ESF1, ARHGEF12, BCLAF1, LUZP1, CRLS1,
SLC4A7, ZEB1, SPATS2L, HNRNPM, TMEM41B, PICALM, RASGRF2, SPRED2, CAPZB, PAFAH1B1, LUC7L3, UBE2E3, RBFOX2, ATAD2B, AGFG1, PIAS1, TPR, PELO, WAC, PTBP2, OLA1, ARHGAP5, EIF4B, SYNJ2, BCAR3

Decreased expression (100):
IGF2 FN1 SERPINA1 ERRFI1 ENO1 SERPINA3 GPC6 HSP90B1 NDRG1 PEG3 DSPP GAPDH C3 SERPINE1 CP IGFBP1 LRMDA TF EXT1 SCD PLOD2 EHBP1 ASPH AHSG PLCB1
TIMP1 HSPA5 MARCKS DDIT4 GMDS PLIN2 HIVEP2 MBNL2 SAMD4A P4HA1 ITPR2 NPAS2 ZMYND8 GK ERO1A ATP10A GPC3 FAM13A NEDD9 KIAA1217 GBE1 SOX5 ATXN1 LDHA BBX
INTS6 ZBTB20 MAGI2 ATP1A4 CTSB PTTG1IP AMBP LOC112694756 ARFGEF3 ROBO1 UBC EIF2AK2 JUN PKM CHST15 CALR ZHX2 P4HB STAT1 EPAS1 IRF2BP2 PNRC1 PTP4A1 APOA1 RAD51B
RNF213 NGLY1 GSE1 RNF128 RNASET2 APOE RPS24 H1-0 LRRTM4 KDM4C TMSB10 AGAP1 ARHGAP21 TBC1D5 SLC41A2 PARP14 ERN1 KRT23 ATF3 ADGRG6 DTNA CMIP MAML2 RPS8 SFTPA2
